Testolactone
Homo sapiens, Enrichr library Proteomics Drug Atlas 2023

Set type: proteins whose abundance changes after treatment with a compound
Resource: https://www.nature.com/articles/s41587-022-01539-0

Up-regulated or higher (145):
NQO2, DCTPP1, NUMBL, KIAA0232, DCHS1, LIN7A, ACBD6, ANKRD18B, AKR1C3, FBXO30, PEA15, CTNND2, SLC7A11, ABCB6, FBXO45, DES, ZNF697, SLC6A6, GDF15, FAU, TXN, SH3PXD2A, PRELID1, PTBP1, ABCC2,
KIAA1217, GID8, SYTL3, DNAJB4, RNF145, TNFSF9, LRP8, TRIM29, ABHD4, CHP1, RBMS1, METTL25, CMTM4, LRRC58, SERPINC1, SRXN1, KSR2, SLC1A5, CBR3, IFRD1, GCLC, BAG4, POLR1D, PACC1, HOXA9,
SOD1, SQSTM1, ADAM17, TXNRD1, CTSL, ASF1A, HTATIP2, TKT, RCHY1, DCAF16, KDM4D, HSBP1, TMEM9, CCDC15, CAMKK1, PALB2, KCNAB2, GPC1, PRRG1, RAP1GAP, GLA, FUBP1, TIMM9, EPHX1, SLC6A17,
PALM3, NAV3, ZNF267, ZNF175, CCND3, GSR, PIR, CCDC170, SERPINE1, MED31, PPP2R3A, FADD, NOP10, RAET1G, PRR14L, MYL3, TTLL4, CA8, BAHCC1, PRR3, ANKRD10, ARMC7, PRELID3B, ATXN2, FBXO5,
RPE, GCLM, MYO15B, CCDC32, MYH6, MAP2, IL27RA, SLC3A2, HYPK, SFN, OSGIN1, GSE1, CLU, PIP5K1A, MAFG, MAGEA6, NQO1, UBE2C, TYRO3, TSKU, RNF216, CYP4F11, HMOX1, ALDH3A2, RFFL,
NR1D2, DUSP5, GULP1, GPN3, ALAS1, FTL, KMT2B, TRIM16, UGDH, SAXO6, FAM110C, G6PD, BLVRB, HERPUD1, ACVR2A, NFE2L2, CEBPB, ZNF721, ME1, GPAT3

Down-regulated or lower (143):
AASS, ABHD10, ACSS2, ADAM22, ADGRF1, ALDH1A3, ARHGAP28, ARHGEF17, ARNT2, ARSG, ATP23, AURKAIP1, AXL, AZGP1, C1QTNF3, CBX7, CCDC158, CEMIP, CHID1, CNKSR1, COL12A1, COL13A1, COL14A1, COL6A2, CPA4,
CST6, CYP4V2, CYP51A1, DDX60, DHRS2, DKK1, DOP1A, DPYD, DUSP22, EIF2B4, ELFN1, ENO1, ENTR1, ESAM, F10, FAM171A2, FBLIM1, FBXL8, FBXW4, FRMD5, GAS6, GPX1, GREB1L, HAS3, HBA1,
HEXD, HGH1, HMGCL, HOXB8, HS3ST1, IFIT3, INHBA, IRF9, ITGB4, KCNN4, KITLG, LAMA5, LAMC2, LIME1, LTBP3, MAP3K1, MED12L, MEGF8, MPV17, MT2A, MTUS1, MXRA7, NCAM1, NLRX1, NOVA1,
NR4A2, NT5E, NUDT6, OLFM2, OSBPL7, P2RX4, PARP9, PDE4A, PEG10, PEX7, POLH, PRG4, PRPF40B, R3HDM2, RAB26, RALGAPA1, RAPGEF5, RCAN1, RGN, RGS12, RIN1, RIOX1, RNF185, RPGR, SELENOH,
SELENOW, SEMA3A, SEMA4G, SIGIRR, SLC11A2, SLC12A4, SLC16A6, SLC26A2, SLC39A4, SOX13, SUCLG2, SZT2, TADA2A, TANGO2, TANK, TBC1D25, TECPR1, TJP3, TK2, TMEM231, TMT1A, TMUB2, TNNI3, TNS4, TP53,
TP53I3, TRIM46, TRPM4, TULP3, UBE2E2, UNC13D, VIM, WNT16, ZBTB38, ZBTB4, ZBTB44, ZC3H6, ZFP62, ZNF3, ZNF362, ZNF446, ZNF526, ZNF658
